Organism: Homo sapiens
Source: Harmonizome dataset LINCS L1000 CMAP Signatures of Differentially Expressed Genes for Small Molecules
Set type: small molecule perturbation
Association: gene-small molecule associations by differential expression of gene following small molecule perturbation
Measurement: gene expression by L1000 assay

Increased expression (71):
ACP3 ACP5 ALOX5 APP AQP3 ARG2 ARMCX1 ASNS BLNK CCND2 CHAC1 COL1A2 CREM CYP4B1 CYTIP DDIT3 DDIT4 DDX3Y DNAJB9 EDEM1 EIF1AY EIF2AK3 EVI2B FKBP11 FKBP14
GDF15 GFPT1 GLRX GNE HERPUD1 HMGCS1 HSPA13 HYOU1 IL1R1 IL7R INSIG1 KDM5D KLRB1 KRT13 LPAR6 LTB LUM MACF1 MMD MSMO1 NEFL NEU1 NIBAN1 NPTX2 NUCB2
PBXIP1 PDZK1IP1 PID1 PPIB PSPH RND3 RNF167 RPS4Y1 SLC2A6 SOAT1 SPP1 SQLE SSR1 ST6GAL1 SUPV3L1 TBX3 TGFBI TMEM100 TMEM45A VEGFA VIM

Decreased expression (38):
ASCL1 CXCL9 GSE1 LAMC1 CDA MYB CILP PPFIA1 MYO6 NFIB PIP TUBB3 AHCYL1 FST CCND1 AKR1C3 TFAP2B NPR3 TFF3 NAT1 FERMT1 MARCKS UBA1 AREG COMP
SEPTIN11 PRKCD MTA1 IGF2BP3 EGR3 MAP7 TRIM44 TUBB4B DAB2 SLC27A2 MICAL2 FOSL1 KRT19

Gene list: BRD-K79131428_-666_MCF7_6.0_h_10.0_um
